# DNQX

Organism: Homo sapiens
Source: Enrichr library LINCS L1000 Chem Pert Consensus Sigs
Set type: genes differentially expressed after treatment with a drug or compound
Resource: https://maayanlab.cloud/sigcom-lincs/#/Download

Up-regulated or higher (248):
PLAAT3, PCNA, PTK2, EDNRB, AOPEP, EPHX3, GPM6B, CCT2, NCAPD3, SPDL1, PTPN3, DNAJB6, TMSB15A, LGALS3BP, ARHGAP29, FRZB, CIAPIN1, GULP1, TRIM14, RTN2, SPP1, RAB4A, DNAJA3, AMACR, RPS4Y1,
CXCL14, ENTPD4, CYTL1, LYPD1, HAT1, MAGED1, SHROOM2, KCNS3, RGS1, RAB11FIP1, TCF4, PDZRN4, PDZK1IP1, PLN, LUM, MET, SUB1, SCUBE2, TMEM164, ASPN, ADGRG2, TCEAL9, ADGRF5, AZGP1, KANK1,
NPY1R, BICD2, ARMCX2, CEACAM6, ARHGAP6, CXCL1, PLA1A, CDC42EP4, PCCB, EZR, GPD1L, TTC39A, GNAS, SCYL3, ADGRL2, KAZN, NPAS2, WWC1, CCDC92, FCHO1, ZKSCAN7, CFB, MCM7, PWP1, GSTT1,
IFI44L, GUCY1B1, MCM5, SOX9, IL13RA2, FLRT3, MFAP5, KIAA0930, PXDC1, FHL1, DTX4, CADM1, IGSF3, CCN2, IP6K2, HOXA5, PDGFA, CRISP3, TPM2, ACP5, SUSD6, HSPA8, EIF1AY, CTNNAL1, CAVIN3,
TMEM100, KLF4, CXCL2, RBPMS, ING3, COBLL1, LDLRAD4, KDM5D, TSPAN12, SLC3A1, MFAP4, DCK, GATM, HSPB8, CCP110, LAMA5, PRRX1, PDGFC, UBE3C, RGS5, CHRDL1, SFTPA2, GPX7, NKX3-1, TJP2,
DCPS, TCIM, MX1, HOXB2, SLC39A6, GOLM1, CRYAB, ETV5, CYP4B1, SEMA3C, RET, ADIRF, IGFBP3, COL4A3, OPN3, GEM, EHD3, BEX4, PHLDA2, CD38, SPINK2, OAS1, ELN, SORL1, EPHA2,
CUL3, VAV3, KLK3, SERPINF1, MSANTD2, CDC7, SLIT2, OAS3, BIRC5, KLK2, GTSE1, HNRNPM, CREB1, CPA3, DBI, FBXO21, ZNF512B, RETREG1, DLC1, GUCY1A1, RNASE6, A2M, SYNC, SPARC, NR2F2,
CX3CL1, CLEC3B, KRT23, HNRNPAB, GAREM1, CA2, EXPH5, CPE, PTP4A2, ZBTB18, MSMB, PRPS2, MMP7, DDX3Y, EPB41L2, EPHA3, MMP2, SPRY4, CEMIP2, DUSP5, SH3BP4, NRIP3, MYBPC1, FSTL1, ARHGEF10,
PBX3, CNOT7, SLC44A4, IL18, EDNRA, RAB21, NPTX2, FEN1, ARMCX1, ST6GALNAC5, NDNF, MGP, ASPA, DIXDC1, CXCL13, PLAC8, GNAI1, CEACAM5, FILIP1L, PSCA, ERG, SOWAHC, TMC5, AMOTL2, SULT1C2,
SPARCL1, SMS, WEE1, SDC2, ZNF185, FXYD6, HLA-DPA1, PLK2, CD200, TAGLN, CDH19, PAXIP1, SMAD7, CDK2AP1, PHACTR2, P3H2, NNMT, SFTPB, KIF20A, FLT3, STK39, CD320, MAPK9

Down-regulated or lower (244):
ECD, RNASE2, AVPI1, CD48, NFAT5, DNAJC12, CLEC2D, SVIL, CLDN7, SLC12A8, MDK, LRRN3, NDRG1, ABHD6, C3AR1, CTSH, KYNU, EPHX1, CFD, FBN2, CREG1, EPHA4, HK2, DLD, ANXA1,
PCCA, ASNS, CALB1, GPER1, TCTN2, FST, FOLR1, SLC7A7, APOBEC3A, MNDA, LSR, MS4A1, EIF5A, MSMO1, STXBP1, POLR2I, CXCL8, IQGAP1, SLC38A1, TPP2, ANXA6, TMEM14B, NVL, RAMP1, GLRX,
SLC7A11, ATP2B1, THBS1, CSTA, CES1, ATP6V1A, CLDN8, AKR1B10, ALDH3B1, ANO10, PHGDH, MME, SERP1, TGDS, SLC67A1, PTPN22, CCNB1, FKBP11, ITGAM, TPM4, NELL2, PYCR1, VTN, RALA, ASCC1,
SFRP1, NQO1, AHSG, FPR1, TRIB3, CCL5, CLEC5A, UGT2B17, DYNLT3, SYT1, ITM2A, TREM1, COLEC12, PKP2, GLG1, IDH1, NUDCD3, PTGS2, MAGEA6, ME1, AKR1A1, SCD, STAR, G0S2, CEBPG,
GALNT10, S100A9, COL4A5, MAGEA3, FCN1, RARRES1, RASGRP1, GPR37, CD163, SNCA, CES3, TIMM9, MT1G, TXNIP, LSS, ALDH3A2, RBP1, ADM, APOB, LST1, EIF2AK1, ESD, SERPINB2, IL32, NAMPT,
BLVRB, P4HA1, ADA2, CYBA, PPP3CA, FTH1, KDM3A, ETFA, GMPS, SLC35G2, MACF1, ENO2, SLC39A8, ALG5, ALB, PGAM1, PLD3, DHRS3, MAP2K6, PALMD, BAMBI, CST1, KRT81, CYP1B1, ASS1,
AQP9, TMEM176A, SAMSN1, ST3GAL5, STC1, DHCR7, IRF6, VEGFA, MT3, SERPINA1, IL2RB, NFATC3, SLC2A3, GSTO1, PEG3, VSIG4, CX3CR1, LEPR, CCNA1, MKNK1, CD86, FNDC3A, DNAJC6, CBS, ABCG2,
IRS2, HSD11B1, CCNB1IP1, STEAP1, UCHL1, AKR1C3, FOXO1, ABHD4, HERPUD1, PSPH, IFI30, CST7, MPHOSPH6, NCOA3, NCF2, DSG2, SLC3A2, IGFBP2, CTH, SFRP4, RRAS2, SLC39A4, IGF2BP3, PTGES, CEBPD,
MAPK1IP1L, LTA4H, CEMIP, FPGS, CTSS, TRAPPC6A, AKR7A2, CAPNS1, CDK14, CD99, CEBPB, ADH5, CHAC1, QPRT, LCP1, YWHAE, OPHN1, BASP1, APOA1, ALDH6A1, GATA6, FOXG1, DIRAS3, DDIT4, REEP5,
CAMK2N1, EBAG9, NRP1, PCK1, ALAS2, PBLD, CHI3L1, ACOT13, ATXN1, SSR3, DSP, GYPC, S100A8, GNLY, APOA2, PCK2, AK4, CD14, SLPI
